# Oxaliplatin_NCI-H23

Organism: Homo sapiens
Source: Harmonizome dataset Tahoe Therapeutics Tahoe 100M Perturbation Atlas
Set type: drug perturbation
Association: gene-drug perturbation associations by differential expression of gene following drug perturbation
Measurement: gene expression by RNA-seq

Oxaliplatin perturbation in NCI-H23 cell line (Tahoe Therapeutics)

Increased expression (100):
AKAP12, EEF2, GRAMD1B, YBX3, HIVEP2, MYH9, HNRNPA2B1, EGR1, MCL1, HERC4, HNRNPA1, PLEC, INTS6, NONO, KRT18, ACTN1, DOCK5, THSD4, HSP90AB1, HSPA8, ACTG1, ITPR2, PTPRN2, KMT2D, RPL3,
KCNMA1, SND1, AFF3, SRRM2, TMSB10, ATP11A, HOMER1, CPNE1, WWOX, AGAP1, PDLIM5, AEBP2, POTEF, TPM3, TPM2, PPP6R3, SFPQ, PRKCE, PRRC2A, LOC112694756, TLN1, FLNA, KRT8, EXT1, UBR4,
HSPA9, ZSWIM6, IGF1R, MEF2D, SMAD3, COPA, HDAC4, FUS, EEF1A1, KDM6B, DIDO1, SHC1, ELL2, GNB1, RAB7A, CEP250, EIF4G3, NUMA1, SHB, INTS1, SHANK2, UBAP2L, PRELID3B, SEPTIN2, VCL,
CMIP, BRD4, RNF213, CSGALNACT1, CAP1, HYOU1, AGO2, PFKP, BRD2, MSN, PMEPA1, RBM19, PCBP2, FMNL2, JUN, NCOR2, STAT3, ZYX, YAP1, ZCCHC7, HLA-B, PRKAR1A, POLR2A, SUPT6H, GBE1

Decreased expression (100):
TFPI2, GAPDH, TXNRD1, SLC2A3, NIPBL, TOP2A, RTN4, BBX, CALM2, TM4SF1, KDM3A, ANKRD12, PHIP, XPO1, ZNF292, ARID2, SBF2, WSB1, PTMA, ZFR, SMCHD1, MKLN1, MKI67, NUCKS1, NPM1,
CCND2, TAS2R14, GOLGA4, KDM2A, RB1CC1, ARL6IP1, BRWD3, STAT1, WDPCP, PPP2R5E, MIS18BP1, SLC25A36, H1-0, ERRFI1, PCNX1, NF1, CAPZA1, RPS2, SINHCAF, ANKRD28, SEPTIN7, NAMPT, IGF2BP3, ACTR2, SMC4,
OGA, ERO1A, PRKRIP1, RASA2, MNAT1, RICTOR, BIRC6, WDR45B, ZBTB20, PPME1, SCAF11, DLGAP5, KMT2E, AP3B1, TAX1BP1, CENPF, RPL12, MAP3K2, R3HDM1, RPL26, SRP72, ASH1L, BRWD1, NCOR1, THOC2,
NIPSNAP2, ABI2, SENP6, ITGA2, TPI1, TLK1, SRPK1, GPHN, SRRM1, CD2AP, MYL12A, PLEKHA5, CCND1, ANKIB1, KMT2C, PNISR, TPX2, MED13L, TNPO3, ZMYND8, CSE1L, PPFIA1, NCOA7, NAP1L1, LRRFIP1
